Gene list: CPC009 VCAP 24H-BRD-K55722623-10.0
Species: Homo sapiens
Database: Enrichr library LINCS L1000 Chem Pert
Set type: genes differentially expressed after treatment with a drug or compound
Resource: https://clue.io/

Up-regulated or higher (82):
POLD4 ERGIC3 ARHGAP12 SOX11 AKAP13 CD81 EI24 PKP3 RABL6 HNRNPH2 BOP1 EP300 AASS ANKRD12 CLDN8 WSB1 FAM184A CACNA1I SPACA9 CASKIN2 AMT RNF34 SLC35F6 ALOX5AP DYNC1LI2
NPRL2 RREB1 OXCT1 ECHS1 CD63 DTL CCND2 VAMP2 CDHR1 RPA1 ATP6V0E1 HUS1 RPAP1 LYRM1 CD55 BMP3 NOC2L TMEM97 NPEPL1 BNC2 PTK2B SYNGR3 PLXNA1 GINS2 RAD50
ERG28 AMZ2 ITIH3 RPL18 ATAD2 INVS CHRM5 PPP1R14B CENPN ABAT RGS5 METTL4 CEBPD ANKRA2 REEP4 ERLIN1 EDEM3 CCR3 APOBEC3G KDM4C CGGBP1 TFAM FKBP1A TNK2 CD33
ABCA1 CDKN2D EPS8 CANT1 CLN3 NPRL3 CAPRIN1

Down-regulated or lower (24):
CNOT4, YRDC, COL18A1, CACNG1, ATF7IP, SMNDC1, PPIA, AOX1, FXYD7, ITGB4, BBS7, COBLL1, HLA-DRA, COPB2, KCNJ12, CASP1, SPTAN1, ABAT, HS6ST1, CPOX, MICALL1, UTP25, ARL6IP4, CTNNA1
